CEBPZ (DataSet_02_05)
Homo sapiens, KnockTF

Method: differential expression after knockdown or knockout of a transcription factor or cofactor; direction is not given

Most changed genes, in the source's order (500):
NLRC5 CHRFAM7A CD209 FAM110B A1CF SULT1C2 CPM COL27A1 ITIH3 ZNF470 AHSG TFAP2B GRAMD2A CNN3 SERPINA1 CDK15 ADAMTS17 ZFR2 ABCA1 FBLIM1 APOH IGF2 MOG CALD1 TRIM54
DENND2D SLC9A9 SIRPB2 TMEM229B OLFML2B DPEP1 RGS9 AMBP CHST5 ANKK1 APOB SACK1E RBP4 LPO OTOF EBI3 FAM20C HK3 ACAN SGCB LOC100240735 FZD3 FABP1 CALCRL ENTREP2
MCF2L GPC3 IGFBP3 H3C6 ALB TRPM1 ANK2 ZBTB8A ST6GALNAC3 RNF125 SLC45A2 FGA GPX3 MARVELD2 SLAMF9 IGFBP1 CORIN FBLN1 SLC6A20 SUSD5 F2 ANKRD6 ADAP2 MYO1B CNTNAP4
PRTG IL7R CD101 ADAMTSL3 A2M KCNK7 LSP1 LOX PLA2G4A HUNK SHROOM2 TIAM1 ARSI CACNA1B FGG SNCAIP IYD SEMA3G PSD3 CASP4 MTUS1 STYK1 SLC14A1 MYL11 CAPN11
ADAM28 CCL22 GBP1 KLHL29 SOX9 PPP1R3A SLC18A2 ZC3H11D GSDMA ANKRD20A4P SRPK3 MFAP3L KIR3DL3 HP FXYD4 PDZD4 SAA4 TMEM221 SPP1 CPA2 SAMD3 GAP43 ARHGEF37 CTTNBP2 PTPRZ1
FOXN1 HAVCR1 KLF12 NPHP1 ATP2B2 CACNA1D PM20D1 TGFA ROBO1 FADS6 LINC02145 DEFB124 APOA2 MLLT3 PRDM16 RASGRF1 PALM2AKAP2 ST6GALNAC2 ATP13A4 ALOX15 PLEKHA6 TMEM31 EIF5AL1 GLI3 BTN1A1
DOCK10 PLA2G12B ADAD2 HMGA2 INMT ZNF837 SLC22A1 USHBP1 ELF3 AGT SLC5A1 RAB36 ESRP1 SFRP4 HGFAC SLC4A9 DPYSL3 PLCD4 TPO NECAB1 RAB9B SMO MYO10 CSDC2 ELAVL3
LDLRAD1 C10orf55 ADRA2B H1-0 YBX2 SERPINA5 IL4I1 HAL RAB15 S100A5 SIPA1L2 CTSW HLA-A GNAL MX1 MFSD2A TMEM207 ITIH2 SERPINA6 COL21A1 GOLT1A SPSB1 ACSM2B PLS3 HOXA3
SPDYE1 CCDC110 GPR4 GPC6 C5orf47 INMT-MINDY4 SLC23A1 CCDC148 AKNAD1 SYNE1 DYDC2 CLSTN2 GTF2A1L PTCRA MT1H GREB1 WDR64 KRT2 SPEM1 AQP6 NLRP7 GGN OMP TMEM125 CBLIF
LRFN5 CYP26B1 ATP1A2 HES2 ADA2 SALL1 PTN HRG IGFBP5 WDFY4 MYO5C STARD13 PTGES GABRA2 ITLN2 JAML KIF26B WFIKKN2 TDRD12 C9orf153 FAM111B KLK4 APOA1 CP CNGA4
TMEM40 C1orf220 CAPNS2 SIGLEC9 MTUS2 ABI3BP LDB2 SPATA31J1 EGFLAM MMP25 FA2H MMP13 OSBPL1A ZP1 RPGRIP1 LRRTM1 ZNF610 ZNF385D CEACAM1 CEBPE DLEC1 WWC1 BSPRY PRKCG SLC13A5
DIP2C TMEM163 FBLN2 ADAMTS9 EN2 SHOC1 CXCL10 SDR9C7 KLHL33 FOXE3 ARMCX4 CTSO IL13 CES4A DMKN ADCY2 BOLL MNDA WDR72 CPN2 GPX5 CSGALNACT1 BCAS4 KRT15 TAS1R1
C8G MAGED4B KIF19 CIMIP2B MYL7 SYPL2 KIR3DL1 EYS LBP GFPT2 NKD2 SCN5A LIPC PEG10 AOX1 LRRC32 ITGAL TNC SEMA3C HOXA9 EFS EFNB3 GBP3 AMOT YWHAH-AS1
POM121L9P PYY DSC1 PARVG RDH12 NFASC LRRC2 FREM1 VEGFD TMEM63C PEX11A C8orf74 ADAMTS20 KCNH8 PAX5 PLN TOX NCR3 IGFL4 CRIP1 PAPOLB ZNF469 KRTAP5-8 LYPD4 CAV1
MS4A2 TNNC1 SH2D6 DMGDH PAPPA SLC38A3 LY6G6D TEKT3 LMAN1L FOLR2 ACSS3 SORL1 HPSE TMCO2 TTC23L DUSP4 BEST3 CTRC FSCN2 RPL23P8 AFP TANC1 COL9A1 FGD4 PPP1R14D
LCN6 TRIM15 SERINC4 GUCY1B2 IL5 DNAI7 CETP MACROH2A2 TECTA RGN CHST7 FCAMR COL3A1 GPBAR1 ARHGEF33 SLC26A7 KIF25 TRPA1 PDGFRB SUSD2 JAG1 AP3B2 CCNP FRMD4B EMX1
IQCF3 FGFR1 REEP1 C2orf72 CD72 RIN1 LTF HDC ARHGAP10 CDH7 UPK1A RUNDC3A NID1 FBP2 CRB1 CKAP4 DAB2IP SLAIN1 OR2AG1 CALB2 OR2C3 FRG2B RASSF8 ORM1 KCNK2
IL17F CLCN1 DNAAF8 LENEP HLF USP50 KLK15 OR13A1 LIN28A UBASH3B ZAP70 XCL1 SYN3 CELF4 ARAP2 LRP2 JPH4 AQP8 TBC1D30 APC2 HOXC11 ALDH3B2 ATP6V1C2 SLC1A7 SIGLEC7
ZNF415 NLRP6 MIXL1 SLIT1 CHRM4 RAPSN AMPD1 NECTIN4 ABCA9 LRRN4CL CAMK1D CATSPER4 CNGA1 CHI3L2 SAMD11 ZNF606 PBX1 CHRNE ADORA2A FBXO32 ETV7 MAMLD1 PRSS23 MCOLN2 C1orf210
CDK18 CYTIP TRIML2 TDRD6 LY6G6F NCF2 CRYBA2 MOGAT3 APP PRG3 CD79B TGFBI SPIB TM4SF1 SNORA74A PROM1 PLAAT4 NAV2 FAM167A F2RL2 AKR1B10 ATXN1 FGF8 SLC2A10 FJX1
